Compound: chloroquine
Species: Homo sapiens
Database: DSigDB
Evidence: expression signature from Connectivity Map microarrays

Down in HL60 cells (4):
RPL38, RPL27A, HSP90B1, SNRPE

Down in MCF7 cells (8):
CFDP1 LINC00273 LOC613037 NPIPB11 NPIPB3 NPIPB4 NPIPB5 TRMT2B

Up in MCF7 cells (2):
- AP1S1 (adaptor related protein complex 1 subunit sigma 1)
- IFIT1 (interferon induced protein with tetratricopeptide repeats 1)
